DFFB
Homo sapiens, Harmonizome dataset CM4AI KOLF21J CRISPRi Gene Perturbation Atlas

DNA fragmentation factor, 40kDa, beta polypeptide (caspase-activated DNase). Apoptosis is a cell death process that removes toxic and/or useless cells during mammalian development. The apoptotic process is accompanied by shrinkage and fragmentation of the cells and nuclei and degradation of the chromosomal DNA into nucleosomal units. DNA fragmentation factor (DFF) is a heterodimeric protein of 40-kD (DFFB) and 45-kD (DFFA) subunits. DFFA is the substrate for caspase-3 and triggers DNA fragmentation during apoptosis. DFF becomes activated when DFFA is cleaved by caspase-3. The cleaved fragments of DFFA dissociate from DFFB, the active component of DFF. DFFB has been found to trigger both DNA fragmentation and chromatin condensation during apoptosis. Alternatively spliced transcript variants encoding distinct isoforms have been found for this gene but the biological validity of some of these variants has not been determined. [provided by RefSeq, Sep 2013] (NCBI Entrez Gene Database, 1677)

Set type: gene perturbation
Association: gene-gene perturbation associations by differential expression of gene A following perturbation of gene B
Measurement: gene expression by RNA-seq

Increased expression (197):
GPR75, CELA3B, PON1, ZNF467, GRXCR2, PEAR1, CDKN2B, FAM90A1, DMRTC1B, PRSS41, PGAM4, PLEKHG7, MYBPHL, CSRP3, NAPSA, LIPN, KLRK1, CYP2E1, FABP1, SLC30A4, SSTR3, SHCBP1L, VCX, GAP43, SPACA4,
CHRNA10, TMEM132C, PMCH, CENPL, RNASE9, HBD, NPIPA8, RFPL3, BHLHE40, PCDH8, UBA7, RGPD3, ACVRL1, PRSS36, SPATA31C1, SMCO3, LOC107986837, VSIR, AVPR1B, TRAPPC3L, GPR31, AMY1A, FRG2C, SRGN, LEAP2,
SMIM36, CCDC190, SPMIP1, LOC114841035, LINC02268, H3C3, PEAK3, CFAP276, CFAP206, CATSPERZ, MYEOV, DOK7, OR7D2, VIT, SLFN14, IL12RB1, GRXCR1, KLF14, NRN1, GPR6, SRL, CLDN2, ZSWIM5, SOAT2, LRRC70,
TAS1R1, OPN5, EXOC3L4, CD79A, ARID2, OR2J1, NDRG1, ITGAX, DLX3, TMEM31, AQP8, PRTN3, AQP9, DND1, ADGRA1, CD27, GNA15, GFI1B, FNDC9, CCDC154, PCDHGB4, HGFAC, RGS8, GCGR, SLC25A34,
TPSG1, TMEM204, FGB, GSTA2, IL9R, PRR35, KLK3, EGR2, ANKS4B, GRIN3B, TEKT1, DNTT, BAHCC1, ALDH3B2, SPHKAP, APOC2, TBC1D9B, TAF7L, CPA3, OR9Q1, AQP1, DRC7, RNF224, CCDC166, SEL1L2,
PSMA8, SLC34A1, BLK, TMEM215, EGLN1, GALNTL5, PITX3, CD22, ZNF534, MMP1, TTC24, DMBT1, PCDHAC2, POU3F2, LPO, LAMB3, IHH, IFI6, PARD6A, WDR35, LIG3, NIPBL, SH3RF3, RAB3A, FAM114A2,
ATP6V0A4, HRH2, SYT15B, LARP1B, PIGM, OTULIN, GALK2, FXYD2, H4C13, RGP1, PRXL2A, CENPI, DTNBP1, MAVS, NUP210L, TOPBP1, COMMD3, STAT6, ALDH3B1, H2AC4, PIAS1, ETFB, DHX16, TRMT9B, CDC42,
SBNO2, SPTY2D1, HEG1, POU5F1B, LONRF2, TMEM150B, COL8A1, ZNF804A, PPP1R18, PLPP6, GIPC3, THTPA, MBD1, TGFB1, ZNF17, SH2D4B, RND2, SIL1, CYP3A5, GAB2, GUCY2C, NSFL1C

Decreased expression (78):
COXFA4L2, GPI, KHDC3L, LRRC56, FGF4, IRX4, ICAM5, ASCL5, PADI4, TUBD1, TMPRSS15, FLI1, ZFP57, CD1D, STRIT1, TNS1-AS1, IHO1, MGAM, DUSP8, PCDHB10, COX7A1, HLF, FGF20, IZUMO3, PNMT,
CFI, MAMLD1, F2RL2, PAGE4, NDNF, PLCD4, CAMK2B, KCNA3, MORN5, ADRA2A, EBF2, C1orf105, ITGBL1, C11orf96, GABRR2, NAGS, PNO1, TXNRD3, TMEM200A, RTL4, BTG3, NDUFB3, FHDC1, SLC17A9, TGFB3,
FAM162A, PRKAA2, ZNF540, ACADVL, LOC124904542, ADAMTS4, WNK4, SLC38A1, PRR14L, SESN3, SLC5A12, GTF3C6, B3GNT4, LRRC8D, ARHGEF40, SRP14, SELENON, CCNG2, KRABD4, LSM6, GPC4, BAAT, CYCS, SPTBN1, HEATR6,
TRPM4, PSMG4, KMT2D
